Organism: Homo sapiens
Source: Enrichr library RNAseq Automatic GEO Signatures Human
Set type: genes differentially expressed between conditions of a GEO RNA-seq study

Up-regulated or higher (250):
ABHD5 ACAT2 ACLY ADAM8 ADGRG1 ADRA1B AKR1C3 ANKIB1 ANXA6 APPBP2 ARHGAP30 ARHGAP5 ARHGDIB ARL13B ARMC1 ASAP1 ATF2 ATP1B1 B2M B4GALNT1 BTBD7 C12orf75 C5orf24 CAB39 CACNA2D1
CALM1 CCDC150P1 CCDC80 CCDC82 CD46 CDC50A CEP170 CHMP4C CLIC4 CLIP1 COL17A1 COPS4 CPNE5 CRAT CREBRF CSNK1G3 CTSB CYP24A1 CYTH4 DAW1 DCP2 DCPH1 DDR1 DENND2B DENND3
DICER1 DOCK7 DR1 E2F7 EDEM3 EEIG2 EFR3A ELAPOR1 ELK4 ELOVL5 EOGT ETNK2 ETV1 EVI2A EXTL2 FAM13B FAM167A FAM241A FBXO7 FCF1 FGF5 FNDC3A FNDC3B FXR1 G3BP2
GALNT7 GCH1 GLO1 GMFG GNG12 GOLM2 GPR17 GPX3 GULP1 GXYLT1 HIPK3 HOMER1 HSPB1 ICMT IDH1 IGFBP4 IL13RA1 INPP4A IPMK IQGAP1 IRS2 ITGA3 ITGAV ITGB2 ITM2B
ITPR3 JOSD1 KANK2 KCTD20 KCTD3 KIAA1217 KIDINS220 KIF2A KLF3 KLHL15 KLHL28 LAMB3 LAPTM4A LBR LCTL LIMCH1 LLGL1 LPP LRP10 LSM3 LYSMD3 MAN2A1 MAN2B2 MAP4K3 MAPK6
MEGF9 MELTF MESD MIGA1 MTMR6 MTPN MYO5A NCKAP1 NDC1 NECTIN2 NEDD4 NEK7 NOTCH2 NPTN NTN4 NUDT15 NUP58 NXPE3 OAZ2 OLFML2A OTULINL PAG1 PALS1 PAPSS2 PARP3
PCGF3 PDE6D PDP1 PEA15 PEF1 PEG10 PERP PGM2L1 PHF2 PHTF2 PINK1 PIP4P2 PIP5KL1 PJA2 PLSCR4 PRDM8 PRKACB PRKCI PTBP3 PTP4A2 PTTG1IP PUM2 RAB18 RAB27A RAB30
RAB43 RBMS1 REEP3 REEP5 RIOK3 RNF11 RNF130 ROBO4 S100A6 SASH1 SCARB2 SCML2 SDCBP SEC22C SEC63 SEMA4B SEMA7A SERPINB9 SETD7 SH3BP4 SHC1 SLC11A2 SLC25A36 SLC26A2 SLC2A3
SLC35A5 SLC39A1 SLC44A2 SLC67A1 SMAD5 SNRNP27 SPPL2A STK17B STYK1 SVIL TBCEL TENT4B TEX261 TGFB2 TGFBI TGFBR1 TGFBR2 TGM2 TIMP4 TK2 TLR4 TMED2 TMEM245 TMEM64 TMEM65
TMEM87B TMEM9B TMF1 TNFRSF10D TOR1B TP53INP1 TPST1 TRAM1 TRIM16 TRIM6 TRIQK TRPV2 TTLL7 TWSG1 UBE2A UHMK1 USP12 USP14 USP15 VGLL3 VXN YAP1 YIPF5 YPEL5 ZNF681

Down-regulated or lower (250):
CEP15, HIBCH, GGA2, NOL11, NADK2, H1-2, PRPF19, CAPN15, SCG2, TEAD4, CCDC117, SLAIN1, HIRA, SNRPF, EIF4A2, IFRD1, ANP32B, FBXO34, DARS1, NUP188, ZBTB7A, UBE2D4, AKAP8L, ZC3H15, DHX33,
NOAZFP, DIS3L2, JPH1, XPO5, WASF3, POLR1B, TMEM198, GDAP1, BDH1, FOXN3, ODAD2, TSEN54, GEMIN4, RPUSD4, BCL2L11, KLHL12, RNF169, KHSRP, MRPL4, HMG20A, SLC7A5, ECSIT, EI24, AKAP12, MARVELD1,
FNIP2, CSE1L, AK6, AMD1, EDC4, BZW2, RBM17, APEX1, ICE1, SOBP, LIG3, UBP1, NOL8, BSN, CDV3, MTHFD2, KIF3B, HNRNPA0, NUDT4, NOM1, ABCF2, SYBU, IFRD2, RPS6KB1, FAM120C,
GNL3, DYNLT2B, TGIF2, SNRK, IGHMBP2, PSMC6, PHACTR2, HIC1, MCM10, PID1, ESF1, ATP5MF-PTCD1, POC1B-GALNT4, STOML2, SPDL1, CLUH, IMP3, RUMY3, PARP4, USP22, HCCS, KDM1A, NAA16, GTF2E1, BCL7A,
RBBP6, MRPS26, TCOF1, ADAT2, MTERF3, AMMECR1L, EXOC4, USP18, SRF, ADM, ADGRA3, DPH1, RLIG1, MRS2, PDXP, FITM2, SMAD1, GRWD1, MRM3, DCAF1, ALDH5A1, GAR1, TEX30, KDM2B, PNP,
BRIX1, UBAP2L, CTD-2287O16.1, ODC1, AADAT, BCS1L, TOP1, NEXN, EZH2, PDCD7, GSE1, RRP1, ANGEL1, PPA1, CDCA7, CTD-2192J16.24, CDCA7L, FBXO45, SUGP2, EIF2S2, PDCD11, ALDH18A1, QTRT2, TARBP1, FKBP4,
C8orf33, PRPF3, ADAMTS6, PPRC1, PGAM5, FBL, MTSS2, MAPKAPK5, RPIA, NAT10, NUDC, PITX1, TRAPPC13, LUC7L3, TUBE1, JADE3, TBC1D31, CSNK1E, TTL, RBM19, CENPV, POLR2A, RPL7L1, LETM1, FASTKD4,
TMEM231, GEMIN5, ADD2, CIAO1, NOLC1, RAP1GAP2, NAA15, NDUFAF4, YLPM1, POLR2D, ZNF263, PRPF38B, JADE2, CCDC6, KPNA6, MTF1, ACADSB, OXNAD1, TRAP1, IGF2BP2, UBA2, NOP2, EIF4A3, TTLL12, NOP9,
ZMYND19, DDX10, C9orf78, AFG2B, FZD5, H2AC6, HSP90AB1, FEM1C, RAD17, MPHOSPH10, COMMD10, SIX1, DNAJC7, MAK16, NPM1, NSUN2, ARGLU1, CHN1, SMYD5, NFS1, FAM156A, CREB3L2, RAPGEF5, GCDH, LRATD2,
EIF5B, SHPK, AKAP17A, SRFBP1, NOP16, PTMA, SPOUT1, CEBPZ, KAT2A, PAK1IP1, ST3GAL3, PMPCA, CYFIP1, WDR3, SOCS2, RRBP1, ONECUT2, LARS2, BCLAF1, MLLT3, UNG, INTS15, RABEP1, PUM3, CEP83

Gene set: Transcriptomic Analysis Lsd1 GSE58492 1
Study: GSE58492
